BRD-A24429032_-666_HEPG2_6.0_h_10.0_um
Homo sapiens, Harmonizome dataset LINCS L1000 CMAP Signatures of Differentially Expressed Genes for Small Molecules

Set type: small molecule perturbation
Association: gene-small molecule associations by differential expression of gene following small molecule perturbation
Measurement: gene expression by L1000 assay

Increased expression (44):
1060P11.3, ABCB6, ADAM10, AKR1C1, AKR1C2, AKR1C3, ANXA1, BLVRB, CBX1, CCR7, CES1, CLU, CYP4B1, FOLR1, GCLM, GREM1, HMOX1, HSPA6, HSPH1, IGF2BP3, IKZF1, IL7R, LOX, MMP10, MT1E,
MT1F, MT1X, NLRP2, NQO1, NQO2, NTS, PIR, RND3, SCGB1D2, SERPINE1, SLC7A11, SMAD1, SNX11, SQSTM1, SRGN, TDO2, TNC, TXNRD1, UCHL1

Decreased expression (28):
- NKG7 (natural killer cell granule protein 7)
- SERPINA5 (serpin family A member 5)
- LAMB1 (laminin subunit beta 1)
- PLA2G2A (phospholipase A2 group IIA)
- IFITM3 (interferon induced transmembrane protein 3)
- PTGER4 (prostaglandin E receptor 4)
- VCAN (versican)
- TCN1 (transcobalamin 1)
- CXCL12 (C-X-C motif chemokine ligand 12)
- PDCD4 (programmed cell death 4)
- PSD3 (pleckstrin and Sec7 domain containing 3)
- CCND2 (cyclin D2)
- LGALS3BP (galectin 3 binding protein)
- S100A10 (S100 calcium binding protein A10)
- DLD (dihydrolipoamide dehydrogenase)
- SPINK4 (serine peptidase inhibitor Kazal type 4)
- CLCA1 (chloride channel accessory 1)
- PLP1 (proteolipid protein 1)
- GRB14 (growth factor receptor bound protein 14)
- PIK3R1 (phosphoinositide-3-kinase regulatory subunit 1)
- SLC4A4 (solute carrier family 4 member 4)
- CAPN2 (calpain 2)
- SERPINA3 (serpin family A member 3)
- SLC39A8 (solute carrier family 39 member 8)
- CCL5 (C-C motif chemokine ligand 5)
- FHL1 (four and a half LIM domains 1)
- IGFBP7 (insulin like growth factor binding protein 7)
- TFF1 (trefoil factor 1)
